# CALD1

Organism: Homo sapiens
Source: CM4AI KOLF21J CRISPRi Gene Perturbation Atlas, Harmonizome

Up-regulated genes (205):
SLX1A, PRAM1, SULT2A1, SLC17A6, CCDC177, TRIM36, SDHC, LEF1, TMPRSS11D, SCIMP, PRG2, SAA1, KLHDC1, LCN1, SLC16A6, GYPE, BTN1A1, BLM, CD274, HBA2, CACNG2, ZAR1, TRPC5OS, SPX, ADORA3,
ITIH6, HSPA14, ZNF436, SLC1A2, OR51I2, DHH, TPPP, FSTL5, NMBR, SCT, SETDB1, DEFB131B, ZPLD1, UGT1A8, IFNL1, C9orf43, KISS1, SHISA8, LOC124900192, LBHD1, OR13G1, CHRDL1, CCNB3, FGL1, MFAP5,
MUSK, SFTA2, GPR62, C1QTNF1, PTCRA, CEACAM21, LIPA, HCN4, ZNF567, ATP6V0D2, XPNPEP2, ARHGAP11A, HPGDS, GYPC, CHIT1, IL19, ANKRD34A, C2CD4D, FUT3, GRP, AQP3, CCR8, SPMAP1, DCAF4L1, TNFSF4,
G3BP2, KCNK2, MGAM, CERKL, EIF3CL, ATG9B, ST18, MPIG6B, MS4A15, SYS1, CHRNB4, PAX7, GLRB, PSG5, PBDC1, CYTH4, LENG8, NPM3, ACVR2B, SNPH, FYB1, AVPR1B, MCHR2, RXFP1, ZC2HC1B,
CD300LG, S100Z, FOXN4, VCX3B, REELD1, SNTN, RD3, GOLGA8K, LOC114841035, TSPYL6, OR10A6, ANKRD44, OAZ3, ZNF615, RSPH1, OR5V1, UNC45B, CLDN16, CD79A, LITAFD, ELFN2, EOMES, KCNE4, GALR3, CPB1,
SERPINA5, SH3TC2, INSL6, MYH15, TGIF1, CRYBG1, CCL5, C10orf90, LRRC43, FATE1, PLK5, PTPN20, LIX1L, ITK, CYP26A1, SHBG, FANK1, EIF4E3, UBE2U, RFPL2, MUC5AC, PGLYRP4, NSMCE1, PKHD1L1, OR9H1,
ENO2, ECM1, TRPV5, CCR6, KLHL35, KLF4, NYX, SERF1A, PTGER2, CHST4, PIGZ, THEMIS, MBLAC1, SYTL4, CXCL16, ZNF764, RASGRP3, PCDHGA1, HMGCLL1, CDH15, TNFRSF11B, SPAG8, TTPA, COL12A1, HPDL,
GOLGA8N, PCDHB10, LILRA6, LSG1, PRRT1B, FAM90A1, PCDHGA4, ATG4A, SCHIP1, SPINK6, FABP5, PRR22, TTC16, CX3CL1, CES4A, KRTAP8-1, TLR4, ADAM29, LGSN, OCM, CLEC14A, IYD, TBC1D19, CYP26B1, SLC22A13,
DCDC1, IZUMO1, VWA3A, ANKS4B, MEOX2
